Set: CPC019 VCAP 6H-BRD-K37043259-10.0
Species: Homo sapiens
Database: Enrichr library LINCS L1000 Chem Pert
Set type: genes differentially expressed after treatment with a drug or compound
Resource: https://clue.io/

Up-regulated or higher (32):
ACBD3, ADAMTS7, AKAP13, AKIRIN2-AS1, APOE, ARHGAP32, ARHGAP33, ARHGEF3, ASB4, ASPH, BMP7, CASP10, CDH2, CETN1, DCPS, DECR2, DPYD, DSG2, DUSP10, EDEM2, EIF5A, GOLGA1, HBB, HHEX, IGHM,
MTERF3, NEU2, NOTCH1, NRTN, PGRMC1, SPAG7, TMEM230

Down-regulated or lower (6):
HMBS, IQSEC3, IRF5, RASA1, TGFBR2, ZNF586
